Organism: Homo sapiens
Source: Harmonizome dataset Tahoe Therapeutics Tahoe 100M Perturbation Atlas
Set type: drug perturbation
Association: gene-drug perturbation associations by differential expression of gene following drug perturbation
Measurement: gene expression by RNA-seq

Increased expression (100):
- MYH9 (myosin heavy chain 9)
- FNDC3B (fibronectin type III domain containing 3B)
- FLNB (filamin B)
- SMAD3 (SMAD family member 3)
- APP (amyloid beta precursor protein)
- PLEC (plectin)
- GBE1 (1,4-alpha-glucan branching enzyme 1)
- HSPA5 (heat shock protein family A (Hsp70) member 5)
- SPTBN1 (spectrin beta, non-erythrocytic 1)
- PRELID2 (PRELI domain containing 2)
- FLNA (filamin A)
- IGFBP3 (insulin like growth factor binding protein 3)
- HSP90AB1 (heat shock protein 90 alpha family class B member 1)
- MACF1 (microtubule actin crosslinking factor 1)
- PAX8 (paired box 8)
- AGAP1 (ArfGAP with GTPase domain, ankyrin repeat and PH domain 1)
- PPP1R15A (protein phosphatase 1 regulatory subunit 15A)
- LPP (LIM domain containing preferred translocation partner in lipoma)
- SPTAN1 (spectrin alpha, non-erythrocytic 1)
- HELZ (helicase with zinc finger)
- TRIO (trio Rho guanine nucleotide exchange factor)
- AHNAK (AHNAK nucleoprotein)
- ERRFI1 (ERBB receptor feedback inhibitor 1)
- NDRG1 (N-myc downstream regulated 1)
- FHIT (fragile histidine triad diadenosine triphosphatase)
- CTNNA1 (catenin alpha 1)
- HNRNPA2B1 (heterogeneous nuclear ribonucleoprotein A2/B1)
- ACTN4 (actinin alpha 4)
- BHLHE40 (basic helix-loop-helix family member e40)
- RAD51B (RAD51 paralog B)
- FMNL2 (formin like 2)
- PSD3 (pleckstrin and Sec7 domain containing 3)
- DDIT4 (DNA damage inducible transcript 4)
- EGFR (epidermal growth factor receptor)
- TMSB4X (thymosin beta 4 X-linked)
- ERO1A (endoplasmic reticulum oxidoreductase 1 alpha)
- ITPR3 (inositol 1,4,5-trisphosphate receptor type 3)
- SIPA1L3 (signal induced proliferation associated 1 like 3)
- HIVEP2 (HIVEP zinc finger 2)
- PTK2 (protein tyrosine kinase 2)
- DYNC1H1 (dynein cytoplasmic 1 heavy chain 1)
- ABTB2 (ankyrin repeat and BTB domain containing 2)
- HNRNPA1 (heterogeneous nuclear ribonucleoprotein A1)
- CTBP2 (C-terminal binding protein 2)
- TNIP1 (TNFAIP3 interacting protein 1)
- SOD2 (superoxide dismutase 2)
- KDM3A (lysine demethylase 3A)
- PACSIN2 (protein kinase C and casein kinase substrate in neurons 2)
- GPRC5A (G protein-coupled receptor class C group 5 member A)
- FHIP1A (FHF complex subunit HOOK interacting protein 1A)
- OGA (O-GlcNAcase)
- OSBPL10 (oxysterol binding protein like 10)
- USP9X (ubiquitin specific peptidase 9 X-linked)
- EEF1A1 (eukaryotic translation elongation factor 1 alpha 1)
- ITGA3 (integrin subunit alpha 3)
- IGF2BP2 (insulin like growth factor 2 mRNA binding protein 2)
- SEPTIN9 (septin 9)
- BCAR3 (BCAR3 adaptor protein, NSP family member)
- ZFAND3 (zinc finger AN1-type containing 3)
- ANO6 (anoctamin 6)
- UBE2E2 (ubiquitin conjugating enzyme E2 E2)
- CALR (calreticulin)
- LAMB3 (laminin subunit beta 3)
- SPAG9 (sperm associated antigen 9)
- YEATS2 (YEATS domain containing 2)
- GNPDA1 (glucosamine-6-phosphate deaminase 1)
- AFDN (afadin, adherens junction formation factor)
- SBF2 (SET binding factor 2)
- HSPA8 (heat shock protein family A (Hsp70) member 8)
- MSI2 (musashi RNA binding protein 2)
- CORO1C (coronin 1C)
- EPB41L2 (erythrocyte membrane protein band 4.1 like 2)
- HNRNPU (heterogeneous nuclear ribonucleoprotein U)
- SHB (SH2 domain containing adaptor protein B)
- MYOF (myoferlin)
- EZR (ezrin)
- TEAD1 (TEA domain transcription factor 1)
- TNFAIP2 (TNF alpha induced protein 2)
- ASPH (aspartate beta-hydroxylase)
- TBL1XR1 (TBL1X/Y related 1)
- SQSTM1 (sequestosome 1)
- ZC3H11A (zinc finger CCCH-type containing 11A)
- LDHA (lactate dehydrogenase A)
- SMYD3 (SET and MYND domain containing 3)
- ATXN1 (ataxin 1)
- IMMP2L (inner mitochondrial membrane peptidase subunit 2)
- MPRIP (myosin phosphatase Rho interacting protein)
- ANXA1 (annexin A1)
- ADAM9 (ADAM metallopeptidase domain 9)
- AKAP13 (A-kinase anchoring protein 13)
- ANKRD11 (ankyrin repeat domain 11)
- DIAPH1 (diaphanous related formin 1)
- ITGB1 (integrin subunit beta 1)
- ANKRD10 (ankyrin repeat domain 10)
- RAD23B (RAD23 nucleotide excision repair protein B)
- DSPP (dentin sialophosphoprotein)
- DCBLD2 (discoidin, CUB and LCCL domain containing 2)
- UTRN (utrophin)
- RNF213 (ring finger protein 213)
- ANXA2 (annexin A2)

Decreased expression (100):
- MT2A (metallothionein 2A)
- GAPDH (glyceraldehyde-3-phosphate dehydrogenase)
- TMSB10 (thymosin beta 10)
- ACTG1 (actin gamma 1)
- FTL (ferritin light chain)
- RPS6 (ribosomal protein S6)
- RPL35A (ribosomal protein L35a)
- TPT1 (tumor protein, translationally-controlled 1)
- RPS19 (ribosomal protein S19)
- POTEF (POTE ankyrin domain family member F)
- RPLP1 (ribosomal protein lateral stalk subunit P1)
- RPL23 (ribosomal protein L23)
- RPL12 (ribosomal protein L12)
- PTMA (prothymosin alpha)
- RPS8 (ribosomal protein S8)
- B2M (beta-2-microglobulin)
- RPL32 (ribosomal protein L32)
- S100A9 (S100 calcium binding protein A9)
- RPLP0 (ribosomal protein lateral stalk subunit P0)
- RPL34 (ribosomal protein L34)
- RPL31 (ribosomal protein L31)
- RPL9 (ribosomal protein L9)
- NUCKS1 (nuclear casein kinase and cyclin dependent kinase substrate 1)
- RPL28 (ribosomal protein L28)
- EGR1 (early growth response 1)
- RPL5 (ribosomal protein L5)
- RPLP2 (ribosomal protein lateral stalk subunit P2)
- PPDPF (pancreatic progenitor cell differentiation and proliferation factor)
- S100A10 (S100 calcium binding protein A10)
- PFN1 (profilin 1)
- RPS24 (ribosomal protein S24)
- RACK1 (receptor for activated C kinase 1)
- RHEX (regulator of hemoglobinization and erythroid cell expansion)
- RPS14 (ribosomal protein S14)
- HSP90AA1 (heat shock protein 90 alpha family class A member 1)
- RBM25 (RNA binding motif protein 25)
- S100A6 (S100 calcium binding protein A6)
- MKI67 (marker of proliferation Ki-67)
- RPL26 (ribosomal protein L26)
- RPS5 (ribosomal protein S5)
- RPL8 (ribosomal protein L8)
- BPTF (bromodomain PHD finger transcription factor)
- RPS3 (ribosomal protein S3)
- MYL12B (myosin light chain 12B)
- RPS29 (ribosomal protein S29)
- TUBB4B (tubulin beta 4B class IVb)
- MT1X (metallothionein 1X)
- VDAC1 (voltage dependent anion channel 1)
- EIF5B (eukaryotic translation initiation factor 5B)
- RPS12 (ribosomal protein S12)
- RPS13 (ribosomal protein S13)
- RPL35 (ribosomal protein L35)
- HMGB1 (high mobility group box 1)
- RPS21 (ribosomal protein S21)
- RPS27A (ribosomal protein S27a)
- MYL12A (myosin light chain 12A)
- PKM (pyruvate kinase M1/2)
- RPL18 (ribosomal protein L18)
- RPL37A (ribosomal protein L37a)
- CBX3 (chromobox 3)
- TXNRD1 (thioredoxin reductase 1)
- SEPTIN7 (septin 7)
- RPS15 (ribosomal protein S15)
- RPS23 (ribosomal protein S23)
- DLG1 (discs large MAGUK scaffold protein 1)
- RPL11 (ribosomal protein L11)
- RANBP17 (RAN binding protein 17)
- UQCRB (ubiquinol-cytochrome c reductase binding protein)
- FTH1 (ferritin heavy chain 1)
- RPL36 (ribosomal protein L36)
- GNAS (GNAS complex locus)
- RPL38 (ribosomal protein L38)
- RPS16 (ribosomal protein S16)
- RAB7A (RAB7A, member RAS oncogene family)
- WWC1 (WW and C2 domain containing 1)
- GSTP1 (glutathione S-transferase pi 1)
- RPL30 (ribosomal protein L30)
- CALM1 (calmodulin 1)
- HMGA1 (high mobility group AT-hook 1)
- DEK (DEK proto-oncogene)
- LOC102724023 (glutamine amidotransferase class 1 domain containing 3B)
- NME2 (NME/NM23 nucleoside diphosphate kinase 2)
- ZFP36L1 (ZFP36 like 1 zinc finger CCCH-type)
- SMC4 (structural maintenance of chromosomes 4)
- KHDRBS1 (KH RNA binding domain containing, signal transduction associated 1)
- EIF1 (eukaryotic translation initiation factor 1)
- GOLGA4 (golgin A4)
- ARL6IP1 (ARL6 interacting reticulophagy regulator 1)
- UBXN4 (UBX domain protein 4)
- RPL7A (ribosomal protein L7a)
- NAP1L1 (nucleosome assembly protein 1 like 1)
- GCC2 (GRIP and coiled-coil domain containing 2)
- RPS10 (ribosomal protein S10)
- GPHN (gephyrin)
- RPS11 (ribosomal protein S11)
- KIF18B (kinesin family member 18B)
- RPL27A (ribosomal protein L27a)
- CHCHD2 (coiled-coil-helix-coiled-coil-helix domain containing 2)
- PKP4 (plakophilin 4)
- CCND1 (cyclin D1)

Set: Rutin (trihydrate)_HEC-1-A
Rutin (trihydrate) perturbation in HEC-1-A cell line (Tahoe Therapeutics)
